Organism: Homo sapiens
Source: Harmonizome dataset LINCS L1000 CMAP CRISPR Knockout Consensus Signatures
Set type: gene perturbation
Association: gene-gene associations by differential expression of gene A following perturbation of gene B
Measurement: gene expression by L1000 assay

Increased expression (250):
TM9SF3, DNAJA3, KRT14, C3, IFI27, GABRP, KRT23, EIF5A, TACSTD2, KRT5, TNFSF10, ANXA1, CDH3, KRT7, KLK10, MT1X, SLPI, LGALS3BP, DEFB1, BHLHE41, ARID4A, AQP1, CSTA, GATM, KLK6,
MSLN, GPRC5B, ALCAM, PUF60, MYO1C, DDX11, CA2, WNT5A, NTRK2, SRPX, KRT17, AMIGO2, HEY1, C7, BAMBI, SOX9, GALNT7, PTHLH, IFIT3, ADIRF, HERC6, TM4SF4, CYP4B1, KLK7, PDCD4,
C1orf115, OXTR, IFIT1, ELF5, LY6E, DRC9, FMO1, KRT15, GRB7, RBM34, SLC4A4, UGT2B28, BST2, GUCY2C, TFRC, CLU, ATF3, RGS10, RAB29, TFAP2C, TRIM29, TCN1, IL15, MSMB, BBOX1,
TIMM9, GJA1, KCNJ16, ABLIM1, ARHGEF3, CD40, APOD, TNFAIP3, PDE8B, CRYAB, SAT1, PDGFC, RARRES1, GAS1, NEFH, NPAS2, ARHGAP29, KRT6B, VLDLR, MX1, LHFPL6, SERPINE2, SYNM, TRPS1, AREG,
MAOB, CXCL12, PEG3, SCGB2A1, CD36, PITX3, PLAAT4, CHI3L2, CLDN8, TMEM100, HOPX, XIC, NXT2, S100A8, TRIM22, KLK11, SPRR3, AZGP1, MT1F, AQP3, MYOF, DKK1, KLK8, UBE2L6, SLC16A4,
CTSH, ABCG2, DIRAS3, SELL, MYBPC1, RGCC, SGCE, LTF, PPBP, CYP1B1, MATN2, PTGDS, IFI16, MEIS1, PLAAT3, CLDN10, MMP7, LAGE3, PPIF, CX3CL1, SHOC2, CFB, CXCL10, HOXB2, MYRF,
GSDME, RETREG3, ACSL1, DAXX, MUC16, DDB2, GYPC, TSC22D1, LCP1, NNMT, AKT3, ALOX15B, ABCA8, EAF2, PSCA, HBB, MT2A, SLC15A2, LMO2, SMAD3, NCALD, GSTP1, EGR2, PRRG1, RAB13,
VAMP8, ACSF2, PIP, GLUD1, RPL36, WT1, UXT, SDC4, ATP6AP1, PALMD, FLRT3, NCOA4, CSRP2, XPNPEP1, NGRN, H2AC6, NR1H3, FAM107A, SUPV3L1, CSRP3, APOL1, WWC1, HMGCS2, KRT10, SCPEP1,
ALDH1A3, SLC5A6, VTCN1, TIMP4, CRAT, CNP, MALL, RFTN1, SP110, LAMP3, WBP1L, MFAP3L, MTARC2, IFI44L, IFI35, LAMC2, ERGIC2, OPTN, PTPRZ1, LYRM1, ISG20, SMARCD3, LBH, TMED3, TP63,
MARCKS, C1orf54, EEF1D, FOSB, NKX3-1, MME, SLC35A2, IER2, PDZD2, RUNX1, HSPA1A, NDUFB5, PRSS21, RIPK2, BTG1, ACP2, MBOAT2, FGF1, SHLD2, HOXC6, ZFP36L2, ADAMTS5, MUC5AC, PLPP2, KYNU

Decreased expression (250):
DNMT3A, KDM5D, LGR5, TIMP3, EIF1AY, DACH1, DDX3Y, EPHB2, CLCA1, COMP, CASP10, CEACAM6, RPS4Y1, TFF3, PLA2G2A, SPINK4, CTSZ, MUC2, AGAP1, SDC2, GSTT1, POSTN, COLEC12, CREB1, ITGA6,
REG3A, LEFTY1, MMP12, REG1A, NFATC3, TGFBI, RXRA, TOX3, L1TD1, CHKB, CCND2, CEACAM5, PRDX2, PGAM1, RHOB, MBD1, SNX7, SMAD7, ACKR3, ELN, CTSK, AUTS2, ATP8A1, HMGB1, REG1B,
FABP1, SLIT2, UGT2B17, TFF1, AURKB, KRT20, DEFA5, NOX1, MLXIP, CUX1, FZD5, GSE1, SERPINF1, CACNA2D2, USP7, TMEM158, CD9, GPA33, FGL2, DDAH1, CDC20, GAS6, SATB2, CDA, GLS,
POLG2, PCP4, ASPN, MYO1D, RARRES2, USP9Y, PPP4R3A, ALDH3A2, HPCAL1, FBN2, DEFA6, CPE, SH3BGRL3, LPCAT1, SLC39A6, LTBP1, STC1, MYB, ALDH1A2, RBPJ, SLC37A4, SNHG14, MYO5C, INSIG1, TOPORS,
NR4A2, IFRD2, OLFM4, MFAP2, PHACTR2, ZG16, SYNJ2, AGR2, CRY1, HIP1, ACTA1, KIF20A, LSS, HP, ZNF423, EXPH5, GALNT12, AHCYL2, LRBA, NSMF, ACTN4, TRAF5, TULP4, NR1I2, SDS,
RSF1, SRSF10, LGR4, PLEKHM1, DYNLL1, ITM2C, MMP3, EIF4G3, HK2, PRUNE2, PLN, SCAF4, INSM1, RCBTB2, ADGRA3, EZR, MUC4, DAPK1, CYFIP2, ADORA2B, INHBA, THAP9-AS1, CEACAM7, CLDN3, AK1,
EXT1, RALGDS, HMGB3, ESM1, CCDC86, CRLF1, FAM117A, SON, FOXA2, ENPP2, IMPA2, PTPRD, PLS1, MDM4, TPI1, TYMS, RETREG1, RP2, PAXIP1, MSX1, AEBP1, IL17RB, PGK1, MYO1B, ATP10B,
CEL, ANKRD11, CCDC85B, MERTK, ITGAM, HIVEP1, CCL13, RNF43, COQ8A, ARID1A, RUFY2, ENO2, RSRC2, GLUL, IFITM1, DDX39A, PNN, SEPTIN10, AKAP9, PPT1, ENC1, TUBB4B, ID2, CCN5, HEBP2,
PSD3, GOLIM4, FRZB, ABCG1, PCNX4, WASL, ITPK1, ANKRD36, SH3BP4, TRMT11, SULF1, RBL2, LRRC37A4P, ADSL, VIL1, LGALS4, MIS18BP1, ANKRD17, KDELR3, PTP4A3, RORA, IFITM3, NDUFA6, ACTN1, FABP6,
DKFZP586I1420, AKAP13, KIDINS220, CDH17, GAS2, RBM25, DCAF16, FKBP11, ITPR3, CAPZB, PIMREG, ZNF22, YWHAH, TRPA1, SCAF11, F2RL1, PIK3C2A, EPB41L3, SENP6, NNT, SKP2, SPP1, PROCR, IPO5, USP34

Gene list: TSPAN32
tetraspanin 32 (NCBI Entrez Gene Database, 10077)
Link: https://ncbi.nlm.nih.gov/gene/10077
